Valproic Acid-850 mg/kg in Water-Rat-Kidney-1d
Rattus norvegicus, Enrichr library DrugMatrix

Set type: genes differentially expressed in rat or human cells and tissues after a compound
Resource: https://ntp.niehs.nih.gov/drugmatrix/

Up-regulated or higher (301):
Slc22a18, Cltrn, Copa, Odc1, Ucp1, Hmgb2, Apoe, Cryab, Rps19, Tpm4, Prdx1, Ndufb11, Trappc6a, Samm50, Psmb3, Btbd2, Pcmtd2, Slc25a10, C1h11orf58, Hipk2, Fabp4, Dram2, Psma6, Cox5a, Atp5pb,
Hdac1, Tgm2, Tst, Sparc, Col18a1, Sptbn1, Acsm2, Cmpk1, Plec, Nat8f3, Ubqln4, Msrb1, Col4a1, Kansl2, Cela1, Psmd3, Rtl8a, Crtap, Micos10, Prss8, Polr2c, Igsf11, Fmo1, Sgta, Mbd3,
Rnf5, Rps10, Nherf1, Kmt2b, C18h18orf32, Dmac1, Chd3, Maf1, Cox7a2l, Ctdsp1, Hcfc1r1, Akr1b1, Slc22a2, Sar1b, Ndel1, Crym, Pnp, Nedd4, Chd4, Fam111a, Gars1, Slc4a4, Isca2, Hspb6, Ak3,
Nedd8, Eif2s1, Rps3a, Vps29, Amacr, Eif3g, Dctpp1, Lrp2, Ephx1, Banf1, Calm2, Klc4, Pgam1, Ppp1cc, Ldha, Acaa1b, Me1, Myh9, Slc44a4, Rexo2, Epcam, Rpl29, Aspg, Bloc1s2, Isyna1,
Cnpy3, Pts, Cisd1, Tmed4, Hspa8, Snapin, Pnpla2, Srrm2, Pitpnm1, Cbx6, Cd63, Hspe1, Crat, Tpt1, Slc7a7, Camta2, Fasn, Hpn, RGD1561181, Tob2, Slc17a5, Anapc2, Mrpl17, Thnsl2, Mpst,
Rraga, Kcna2, Espn, Fth1, Dsp, Naxe, Comt, Rpl10a, Sf3b2, Dpp4, S100a4, Nus1, Sult1c2a, C5h1orf210, Usp5, Ldhal1, Trim28, Dhrs1, Lamtor1, Ces1c, Sctr, Hipk1, Stmp1, Rpl39, Rps6,
Mag, Ldhb, Csrp1, Slc48a1, Zc3h7b, Map2k5, Ndufb8, Adra1b, Mrpl28, Mcee, Hdac6, Sars1, Smad5, Txndc15, Wbp2, Slc22a5, Uap1l1, Polr2g, Pfdn1, Shank3, Mat2b, Ap2m1, Bri3, Puf60, Mrps24,
Abhd14a, Tmem14c, Mtarc2, Itpa, Tmem51, Galnt11, Echs1, Lamp1, Kcnt1, Mtch2, Jagn1, Swi5, Hoga1, Ndufs7, Glmp, Agpat1, Tln1, Nit2, Tprg1l, Psmb7, Ppp2r5e, Triobp, Tollip, Prdx2, Etnk1,
Gpx3, Cyp4a8, Acp5, Atp5mc2, Fcf1, Mgst1, Flna, Coa5, Srsf5, Cops9, Ibsp, Rarres2, Ccr5, Atp5po, Psme1, Dao, Pck1, Psmc1, Xylb, Ggh, Tmt1a, Ndufb10, Cuta, Eci3, Snx3,
Rps15, Hnmt, Tsn, Ucp2, Psmd11, Sdhb, Nipsnap1, S100a1, Tle5, Slc25a3, Pbld1, Abcc4, LOC302085, Acaa2, Idh3g, Sumo3, Atp6ap2, Uso1, Mcrip2, Itm2c, Araf, Psmc4, Slc6a18, Pip5k1c, Gatm,
Nupr1, Rheb, Zfand2b, Bola1, Pttg1ip, Haao, Oxa1l, Exosc4, Rack1, Ciapin1, Galnt2, Ctsl, Erp29, Ostf1, Magt1, Tns1, Pgk1, Hip1, Ttyh3, G0s2, Dcxr, Psmg1, Kgd4, Tceal9, Rab11a,
Ppfia4, Tmem256, Tmem223, Nit1, Ewsr1, Bzw1, Septin4, Rnls, Anxa5, Fh, Coq7, Smim7, Ubr4, Rpl12, Rmnd5a, Tubb4b, Npc2, Cxcl12, Abhd14b, Ctsd, Prodh2, Selenop, Copz1, Ndufaf8, Usp2,
Kdelr1

Down-regulated or lower (299):
Aadat, Memo1, Rab5if, Secisbp2l, Serbp1, Rfk, Nfe2l2, Dnajc8, Mogs, Timm10, Egf, Acat1, Trappc2, Cbs, Eps8, Esd, Eif5, Fam91a1, Cxxc5, Nrep, Psmd6, Atp5mc1, Ndufv2, Suclg1, Zfp36l1,
B3galnt1, Atp6v1a, Cdc50a, Slco1a8, Atp5f1c, Acyp1, Macrod1, Pah, Nlgn2, Cyp2e1, Skic8, Hspa5, Mxd4, Pcbp1, Ywhah, Ndufb7, Rida, Lamtor2, Abhd17c, Agxt2, Pgcka1, Ndfip1, Fbln5, Crb3, Psat1,
Tbca, Cct2, Aldh6a1, Gclm, Atp5f1d, Cops2, Pecr, Wdfy1, Prelid1, Bkgd, Ltap1, Upb1, Uba3, LOC690109, Map4k3, Tgoln2, Umod, Mif, Slc40a1, Acy1, Brk1, Rnasek, Irf2bpl, Rps11, Pth,
Cstb, Slc3a1, Mrpl43, Atrnl1, Hrg, Laptm4b, Cr1l, Ciao2b, HIAT1, Pcca, Xpo1, Mrpl41, Cib1, Rbbp7, Paqr6, Gabarap, Rsrc2, UGT1A6, Arf4, Gsta3, Cox7b, Ca2, Aspa, Uqcc2, Cic,
Rbis, Sostdc1, Chchd3, Fmo3, Scp2, Hmga2, Rab29, Rps8, Gmfg, Nfib, G3bp2, Gpm6a, Uhrf2, Gk, Tceal8, Snrpb, Timm8a1, Rpsa, Chmp5, Immt, Dstn, Sod1, Arl8b, Apcs, Slc30a9,
Tsen34, G6pc1, Mrps35, Dusp7, Decr1, Bex3, Cd74, Rnf130, LOC103690178, Hmgn1, Selenof, Ndufb5, Rps20, Pnrc1, Churc1, Psph, Mrpl32, Gclc, Mrpl16, Cryz, Lypla1, Fbxo9, Sdcbp, RT1-DMb, Mrps30,
Cltc, Tuba1b, Adora3, Acsl4, Zc3h15-ps3, Ccl6, Ctsh, Txn1, Ncbp1, Parp16, Mier1, Zfp644, Mrfap1, Plpbp, Kank1, Tmed9, LOC494529, Adi1, Sorbs1, Fundc1, Atp5mc3, Clpx, Acss2, Lhpp, Papss2,
Ankrd10, Ndufa5, Bsg, Atp5mf, Arl6ip5, Tspan3, Cdipt, Washc3, Dync1i2, Pacc1, Klk1b3, L3hypdh, Tardbp, Ermp1, Slc25a30, Ppp2cb, Plpp2, Park7, Grhpr, Lage3, Ivd, Arl2bp, Slc25a4, Wsb2, Fahd2a,
Commd8, Tmod3, Akr7a3, Adamts1, Camk2n1, Cfap20, Auh, Vdac2, Mpnd, Nptn, Mrps7, Fndc3a, Rps17, Dmac2, Ethe1, Gc, Selenoh, Palm2akap2, Yipf1, Glyatl2, Lyz2, Ran, Tff3, Dnaja2, Glul,
Calb1, Cnn3, Dync1li2, Ndrg1, Hnrnpm, Vdac3, Uqcrc2, Tm9sf2, Dlg1, Mpc1, Hadh, Tnc, Pmpca, Glod5, Ppp1r1a, Btbd1, Ankrd13c, Gbe1, Sap18, Bckdhb, Nudt4, Psmb4, Fam20c, Atp5f1a, Nek9,
Tmem11, Btf3, Col6a3, Brox, Uqcrh, Defb1, Slc7a12, Lamp2, Eif4e, Wdr1, Col4a5, Hsd11b2, Cdh1, Skap2, Fbxw5, Rbm8a, Uba2, Cycs, Ddc, Pxmp2, Son, Ikzf5, Nme2, Dnajc9, Ubl3,
Actr10, Ccni, Dst, Vegfa, Copb2, Bzw2, H1f0, Tacr1, Tmem183a, Tfam, Slco1a1, Igfbp5, Atp1b1, Hao2, Pfdn5, Cln6, Scoc, Mtx2, Apoo, Ndufa3, S100a16, Oplah, Pon2, Snw1
